ID1 (DataSet_01_134)
Homo sapiens, KnockTF

Method: differential expression after knockdown or knockout of a transcription factor or cofactor; direction is not given

Most changed genes, in the source's order (500):
MX1, IFI44, SLN, CNR1, IFI6, SPARCL1, ABCA1, IFI44L, CXCL12, IRX3, PRRX2, MEOX2, BST2, PPP1R14A, S100A4, NRCAM, IFI27, LOXL1, PLAC9, FAM89A, PMP2, LPL, A2M, ASS1, SAMD9,
ZNF91, HMOX1, GOLGA8B, MAFA, VLDLR, DAAM1, CDH10, THBS1, IFI16, IFIT1, IFIT2, SOX18, MTTP, AXL, MKLN1, CAV1, BAMBI, ELMOD1, PTPRO, CXADR, OCIAD2, PCDH20, CDK6, NINJ1, KIF5C,
CXCL14, GBP2, KAZALD1, PTGES, CYTL1, EMILIN2, DMTF1, ZNF83, CALD1, GYPC, ADA, PON2, PLA2G3, LNPK, INSM1, ANXA1, DYNC2I1, ZBTB20, VEGFA, NKTR, PDGFRB, CLIP1, DENND11, APOE, PTPN13,
RPRML, RASEF, TMEM47, LAMB3, ADGRB3, SAMD9L, ANKRD12, CAVIN3, S100A13, KCNIP1, IFITM1, CADPS2, JUP, TLCD1, TTC3, NID2, TMT1B, STAT1, SCARB2, NAXE, PLOD2, CCDC14, FEM1C, PDLIM1, EPHB1,
C1QL4, UCP2, ISG15, BNIP3L, CHD9, HNRNPDL, PJA2, FNBP4, CNN2, CNTFR, PHIP, BCAS4, MYO1B, APPBP2, CDC42EP5, WDR19, PTPRZ1, MRPS16, CCND1, NT5DC2, DAP, RAB11FIP1, SENP7, SHTN1, ATOSA,
PTN, TNFRSF12A, FZD3, CHD1, DHCR24, SDCBP, NXPH1, EFHD1, NFKBIZ, CENPF, RFC1, LAMB1, TGFA, EFNB2, CPNE8, CA12, NLGN1, DLD, FAM111A, SLC12A2, OXR1, TPR, SDAD1, TMEM178A, ASPM,
TXNIP, PTPRK, RBBP8, NKD2, COL5A1, SDF2L1, ATP2B1, TIPARP, SORT1, OPTN, KIF18A, ZNF511, BAZ2B, ZNF195, CLDN23, POLQ, MGST2, RAMP1, MEG3, PLPP2, ELMO1, COBL, SEMA3A, RBM33, TWSG1,
PHLDA2, PCOLCE, KBTBD11, FMN2, KIDINS220, SMC4, TRIM24, TENT5A, IFIH1, ZNF254, STAG2, GCA, TCF4, PILRB, LHPP, BCHE, GPC4, PDGFC, TYSND1, KNTC1, POPDC1, ZBED5, RIF1, TYRO3, UBTD1,
BMP2, CDH15, PNPLA8, SLC35F1, MYCBP2, COBLL1, COL5A2, RBPMS, TAX1BP1, SGCE, SLC2A3, TRIM2, DMRT2, SPIRE1, ADGRL3, TMEM71, HECTD1, KIF21A, RBM17, STEAP3, APEX2, CEP135, CCNE2, NTSR1, SPP1,
HSD17B8, KLHL8, SOX11, DEK, CITED4, NFE2L2, PGAP1, RB1CC1, ATP9A, ITPR2, NBPF10, PKD2, FOXD2, OGA, TFRC, ZNF559, SCYL2, HSPB6, EIF4G3, DDIT4L, AP1S2, STK39, CAPZA2, ATAD2, DUSP23,
TNFRSF25, MYH10, BCAT1, KITLG, RHOQ, SERINC1, WDR26, SORBS1, MTSS1, PAQR3, FMNL2, CD34, ARHGEF6, MTX3, ERCC1, GAD1, PPP1R1B, TNFRSF21, ECM1, SLC22A4, PCDH17, RAP2A, STC2, METAP2, RGS17,
RAD51AP1, C2CD5, DOCK6, ITGB5, USP16, FKBP4, MICB, NR2F2, DUS4L, SLIT1, KCNJ16, HPS6, ZNF12, ZBTB33, ZMYM4, STC1, CPD, TOP2A, XRN1, CAMK1G, MSANTD4, RAB8B, EHBP1, TIMP4, TGFB1I1,
NCALD, IER5L, APRT, FAM43A, SMG1, RASA1, TNS3, PARP9, NECTIN3, ZNF503, DCUN1D4, FRAS1, PAFAH1B1, LOC613037, CEBPZ, ALDOC, ZNF423, EIF2AK2, RPS6KB1, SOCS4, ZKSCAN1, GNG4, CD2BP2, CARD10, TMEM126B,
RAB22A, ACOT1, HAS2, AHSA2P, UPF3A, DPP4, PSMD3, GNB1L, PFAS, SCRN1, ZNF680, GPM6A, IFT74, SLC40A1, CD79B, SUCLA2, FRAT2, TRUB2, SNX2, BBX, SMARCAD1, LAP3, PIPOX, TIA1, SNX10,
BLM, TRIB3, BIRC2, ABR, UGP2, AKAP12, AKAP11, ALYREF, KCNN2, GOLGA4, ISOC2, RBM25, EBP, COL9A2, PHGDH, WASL, PCDH10, PTPRE, CHST7, FXYD5, RPP25, EHD4, USP38, AGL, ZNF271P,
ZNF415, SH3YL1, GNAQ, NPNT, PNPO, KLHL5, PPP4R3B, BAG3, DPYD, TOP2B, EPHA3, MIB1, PROS1, MT1E, HELZ, PAG1, LPP, ZHX1, BIRC3, SPC25, THOC1, NRBP2, RNF157, SNX8, MNS1,
CANX, TBX15, RBM34, MRPL12, RGS10, PTPN11, VPS4B, TTC14, RNASEH2A, TENT2, KIF14, SPRED1, CERT1, ASB13, PAM, VAMP5, BCAP29, HYAL3, IFRD1, ATM, EMG1, PCDH19, ITGA5, ITPR1, USP47,
MARK1, FABP3, REEP6, FBXW7, SF3B5, ZNF703, ST3GAL4, POLRMT, THBS2, TNC, HINT2, OPRL1, PBX3, NCK1, OSBP2, CEP192, DLL3, SLC1A3, PRP4K, RAB32, HSD17B12, CASTOR3P, RALGPS1, ACVR2A, GPM6B,
MRPL53, ANKDD1A, GBP1, LDB2, ZNF608, ACY1, PPP1CB, NFIB, CAMSAP2, LARP7, SLC35G2, BIVM, SCO2, FNBP1L, CCNL1, POU3F2, MRPS2, PLP2, BGN, ADAMTS3, RPUSD3, LIX1L, ATP5F1D, ADM, MIF4GD,
NHERF1, IQGAP1, ZC3H15, RHOBTB3, REEP5, MAP1B, HOXD11, PPARGC1A, ARC, OLIG2, PARP14, S100A8, PDIK1L, RGS19, HSDL2, CPNE2, ANK2, RPS3, SACM1L, ACADM, SERPINE2, RSRC2, NPM3, MSRB1, REV3L
